Organism: Homo sapiens
Source: Enrichr library Table Mining of CRISPR Studies
Set type: hits from tables of published CRISPR screens

Genes (54):
PPP6C, TPR, MIS18BP1, CDCA8, BUB3, MPS1, PLK1, RAD21, SPC24, SMC2, ZWILCH, ASPM, PP1, NDC80, PLK4, WAPL, CLIP1, EB1, SLC25A10, BIRC5, MIS12, SASS6, DLGAP5, MAU2, SKA3,
KNL1, HJURP, KNSTRN, CDC20, BCAS2, MAD2, CDK1, SPC25, ZW10, MAD1, SGO1, SMC3, RCC1, MZT1, HASPIN, NEDD1, BUB1, HP1, NIPBL, AKAP9, SKA2, INCENP, MYOMEGALIN, SMC4, CDCA5,
ASTRIN, NUF2, SKA1, TPX2

Gene set: Spindle assembly homologues factors list, PMC5371999 (Table1)
Study: PMC5371999
